Organism: Homo sapiens
Source: Harmonizome dataset LINCS L1000 CMAP CRISPR Knockout Consensus Signatures
Set type: gene perturbation
Association: gene-gene associations by differential expression of gene A following perturbation of gene B
Measurement: gene expression by L1000 assay

Increased expression (249):
ASS1, S100P, MME, CXCL12, DAXX, TNNT1, IFI27, SLPI, GABRP, RGCC, S100A9, CRYAB, TUBB2A, FXYD3, FBXO11, AQP3, CD59, BBOX1, ADAMTS5, DOK5, FIS1, CSRP2, MYBPC1, CA2, LTF,
AHNAK2, ADIRF, MAGEA3, SCGB2A1, GRB7, XPO7, EMX2, TRIM29, XK, GPM6B, CLIC5, MXI1, OXTR, MDK, TFRC, ANXA1, GAS1, ABCG2, STOM, CYP1B1, ATP6V1D, KRT15, PCOLCE2, MT1X, HSPB1,
ADH1B, H2AC6, PCK1, ROBO1, BDH2, S100A14, DCN, CDC20, HSPA2, TAC1, CHN1, ANPEP, SLC22A4, AHSP, HBD, FKBP11, UCHL1, KRT14, AGTR1, ALDH5A1, SRGN, BAMBI, SLC4A1, NEBL, ECM2,
FABP5, COL21A1, S100A8, MUC5B, CXCL13, ALAS2, IFITM1, MLF1, ADH1C, EGR3, MNAT1, ATF3, S100A7, COL3A1, PRSS12, MFAP5, TUBB2B, KLF5, JPT1, CSTA, MEOX2, MUC16, CYP4B1, C1orf54, DDX11,
ETNK1, KRT23, KRT5, LDB2, CRABP2, SCGB2A2, TFPI, LMCD1, AKAP12, SFRP1, DSP, POLR2I, SELENBP1, GPR137B, XIC, TPM2, CRABP1, MT1G, CFAP20, MSLN, C14orf132, ENPEP, FGFR2, COX7A1, SLC1A1,
SERPINB9, KLHL41, CP, DEFB1, CD52, IFIT1, IL15, PDE4DIP, DRC9, EPB42, AQP9, MAB21L2, BPGM, COG7, ELOVL4, BCL2A1, PON2, RARRES1, MAGEA12, SLC4A4, GREM1, YPEL5, CYP4F3, CLDN8, OLFML3,
ALDH1A1, SPP1, CFH, LYPD3, SERPINB4, MFAP3L, FGF13, GJA1, HMGA1, PLP1, EDN3, BBOF1, BTG3, GBA1LP, FABP4, TPBG, FTH1, EGFL6, TMEM100, CHMP2A, ARL3, PLCL1, CYP3A5, ADGRG2, C5AR1,
GABARAPL2, SNCA, PAPSS2, UROS, KRT13, SLIRP, FGFR4, TM4SF4, RRAD, OGN, PENK, SMPX, LXN, CLDN10, MT1E, SERPINB8, RAPGEF2, COX6B1, NEU1, GYPC, CLCA4, IVNS1ABP, PITX3, MAGEA1, MYOT,
MSMB, EMC3, DDIT4, MMP19, LRRC2, NAB1, ANK2, BLVRB, PNMA8A, NDUFA3, TUBA1A, UQCRC2, SERPINB1, ADM, RRAS2, CCDC198, PIP5K1B, MAB21L1, FOXG1, MRPL19, NDUFB3, PRMT1, COX5B, DKK1, RND3,
NES, IGFBP2, RABAC1, OLFML1, ENPP2, ANXA2P2, SELE, GPRC5B, SERPINB3, SPON1, DMD, CHRDL1, MT1F, TMEM47, RAB9A, CDKN3, KRT6A, HSPA1A, PDHX, RRAGD, MREG, SLC1A5, LCP1, PTPRZ1

Decreased expression (248):
MAP7, DHRS2, CTSZ, ST3GAL5, SNX7, RPS4Y1, NBPF10, HS2ST1, CPB1, NDRG1, MAN2A1, PTK2, PHACTR2, NOTCH2, CPE, HHEX, TPSAB1, CASP2, ZBTB16, SPATA20, GNAO1, CRTC3, CST3, SPOCK1, ARHGDIB,
COL9A2, PCP4, RERE, ELN, CYTH1, PLOD2, TGFBI, EPHB2, GNA11, RNF128, RHOB, COMP, MMP2, GATAD2A, IPO13, KANK1, SPINK1, IPO9, PAFAH1B1, SPEN, SPINK2, NSMF, MED13, TLN1, SC5D,
AEBP1, LGALS2, CREB1, CTSH, NPM3, TNFSF4, MLXIP, ACD, GPX3, CCDC86, GRK2, TACSTD2, DUOX2, CDCP1, MYH11, TRIB3, AGPAT5, ENC1, PMEPA1, MAP3K5, TG, KDM5D, ASCL1, ITPR1, NBL1,
CADM1, EFHD2, AHSG, PDIA3, APH1A, WWC3, CD2, PLA2G2A, SLC46A3, INSR, TGFBR2, NOTCH2NLA, DPYSL3, SORD, BGN, RAD21, MAOA, ADO, CRYBG3, C4BPB, SVIL, TRIO, LEF1, TMEM158, ENG,
ARID1A, KCTD14, EPB41L4B, TPM4, MTARC1, CCDC47, DDAH1, ATP6V0E2, CCND2, KIF1B, CALCA, IGSF1, AFP, SHTN1, SERINC5, PRKACB, WASHC4, DEPTOR, NFIC, KIF5B, MXRA5, NAV2, MPRIP, HYOU1, LMO3,
LIMA1, NUMA1, AGT, SFTPB, TBL1X, ALDH2, CAMKK2, MCCC2, EIF4G1, SCARB2, TARDBP, THAP12, TLK2, BMI1, SYNJ2, LRP8, IRS1, COL4A5, DEGS1, PAX6, FLJ22184, DKFZP586I1420, CRLF1, CD4, PGGHG,
PGC, PLXNC1, CELP, HLA-DPA1, HNRNPA0, SLC25A36, LPAR2, SRSF11, CERK, CACNA2D2, STAT5B, LMNB2, SORL1, COPS7A, PRKAR1A, DGKD, MAT2A, ARAP1, HIRA, LMNB1, HELZ, PTP4A3, IL6ST, ADARB1, RNF43,
GGTLC1, HNRNPA3, TGFB1, PRKCB, HOXB13, HLA-DMA, ESYT1, RRAGA, MYB, AHCYL1, SLC25A24, ZBTB18, BSPRY, ATP2A3, PTPRE, GTF3C1, RNF167, ADCY1, KIAA0930, SETD1B, HSPG2, SH3TC1, TRIM44, CDC7, HNRNPH1,
SLC20A1, SRPRA, PRKACA, TMC6, ACO1, C5, MSL2, SRRM2, STC1, TBL2, PRKCSH, NKX2-1, RPS6KC1, HPN, MICAL2, STK38L, ISOC1, MAPT, AGR2, PARM1, SH3BP4, LYN, TYMP, MPZL2, RXRA,
TBC1D9B, BCL7B, MGRN1, BCAT2, CD33, CX3CR1, TIGAR, DHDDS, SUN1, LDOC1, ACTR2, ARHGAP32, TAF15, ZNF266, ANGPTL4, GRAMD4, CLDN1, GCNT1, EXOC7, MCTP2, FBP1, FAAH, NCAM1

Gene set: HLA-DOB
major histocompatibility complex, class II, DO beta. HLA-DOB belongs to the HLA class II beta chain paralogues. This class II molecule is a heterodimer consisting of an alpha (DOA) and a beta chain (DOB), both anchored in the membrane. It is located in intracellular vesicles. DO suppresses peptide loading of MHC class II molecules by inhibiting HLA-DM. Class II molecules are expressed in antigen presenting cells (APC: B lymphocytes, dendritic cells, macrophages). The beta chain is approximately 26-28 kDa and its gene contains 6 exons. Exon one encodes the leader peptide, exons 2 and 3 encode the two extracellular domains, exon 4 encodes the transmembrane domain and exon 5 encodes the cytoplasmic tail. [provided by RefSeq, Jul 2008] (NCBI Entrez Gene Database, 3112)
Link: https://ncbi.nlm.nih.gov/gene/3112
